Organism: Rattus norvegicus
Source: Enrichr library DrugMatrix
Set type: genes differentially expressed in rat or human cells and tissues after a compound
Resource: https://ntp.niehs.nih.gov/drugmatrix/

Up-regulated or higher (305):
Acadvl, Acp5, Acsl4, Acyp1, Adam10, Adgre5, Adprs, Aif1, Akr1a1, Alad, Alox15, Alox5ap, Alpk3, Anapc15, Apeh, Apoa1, ARD1, Arhgdib, Arl4a, Arl5c, Arrdc1, Asic3, Asns, Atp5pb, Atp6v0b,
Atp6v1c1, Bach1, Baz1b, Bcas2, Bloc1s2, Bnip3l, Brd2, Bsg, Btf3, Btg2, Bud23, C18h18orf32, C1qa, Canx, Capg, Capn15, Cc2d1b, Ccdc174, Ccdc47, Cd320, Cd36, Cd47, Cd63, Cdc42, Cdc45,
Cdca8, Cdr2, Chd3, Chrna1, Cib1, Clybl, Cnn2, Coa5, Col10a1, Col1a1, Col9a2, Comp, Cops9, Coq7, Cotl1, Cox7a2l, Cpeb4, Creg1, Csde1, Cstb, Ctdsp1, Cxxc5, Cyb561a3, Cyb5a, Dapk1,
Ddx1, Ddx27, Deaf1, Dennd4b, Dhrs1, Dhrs11, Dmac1, Dpf1, Eef1b2, Eif2s1, Eif3g, Emb, Emc6, Erp29, Exoc3l4, Exosc2, Farsb, Fbxo7, Fbxw11, Fcf1, Fcna, Fech, Fkbp11, Fn3k, Gadd45a,
Gapvd1, Gar1, Gars1, Gata1, Gatad2b, Gda, Git2, Glmp, Gnb1, Gpc1, Gpcpd1, Gpsm3, Gss, Gstp1, Gtpbp2, Gypc, H1f0, Hacd2, Hbs1l, Hck, Hemgn, Hipk1, Hmgb2, Hmox1, Hprt1,
Hspa8, Ibsp, Id3, Idh3g, Ing4, Inpp5f, Isca1, Isca2, Itm2c, Kansl2, Kansl3, Kat2b, Kcnn4, Kel, Khk, Kifc1, Kmt2b, Kmt5c, Lamtor1, Larp7, Lbr, Ldha, Lig1, Limd2, LOC100912041,
LOC366772, LOC685548, Lrba, Lrg1, Lsm8, Lsp1, Maf1, Map2k5, Mat2b, Med1, Mgat3, Mgst1, Micos10, Mob1a, Mrpl9, Mrps12, Mrps5, Msrb1, Mxd3, Mybl2, Nap1l4, Naxe, Ndufa5, Ndufb11, Ndufb8,
Nkg7, Nme1, Npc2, Npm1, Nsmaf, Nsun2, Nudt21, Odc1, Orm1, Ostf1, Papss1, Pcmtd2, Pcna, Phospho1, Pik3cd, Pkd2, Pklr, Plac8, Pld2, Polr2c, Polr2g, Polr2i, Ppm1a, Ppp1ca, Ppp1cc,
Prdx2, Prdx4, Prph, Psma1, Psma4, Psma6, Psmb10, Psmb3, Psmb7, Psmc4, Psmd11, Psmd13, Psmd4, Psme1, Psme4, Pth2r, Ptp4a3, Pts, Puf60, Pycard, Rabl6, Rai14, Rapsn, Rbm22, RGD1561181,
RGD1563521, Rgr, Rheb, Rhoc, Rhog, Rmnd5a, Rnf10, Rpl10a, Rpl12, Rpl21, Rpl39, Rps10, Rps11, Rps19, Rps20, Rps3a, Rraga, RT1-Da, S100a4, S100a9, Sars1, Sdhb, Serp1, Serpina3m, Sert1,
Setd1a, Sf3b2, Slc16a1, Slc6a18, Slc7a9, Slpi, Smad5, Smco4, Smox, Snx3, Sp140, Sparc, Spc24, Spp1, Srd5a3, Srsf5, Stat2, Stmp1, Stradb, Syk, Taldo1, Tbca, Tk1, Tle5, Tmcc2,
Tmed10, Tmem176a, Tmem256, Tmem41a, Tmpo, Tnfsf12, Tprg1l, Tpsb2, Tpt1, Trappc1, Trim28, Trir, Tubb4b, Txnip, Tyrobp, Ube2r2, Ube2z, Ubl4a, Ubqln4, Ucp2, Unc119, Uqcrc2, Usp2, Usp5, Vps29,
Wbp2, Ypel3, Zeb1, Zfp830, Zranb3

Down-regulated or lower (295):
Abi1, Abtb1, Acta2, Adora1, Adora3, Ahcy, Akap17a, Akt1, Akt2, Alas2, Ankrd10, Ankrd13c, Anp32e, Anxa1, Arl6ip5, Arpc1b, Arrb2, Atg12, Atp2b1, Atp5f1a, Atp5f1c, Atp5mc1, Atp5mc3, Atp5mf, Atp6ap2,
Bcap31, Bpgm, Brd7, Brox, Bzw2, C1qc, Ca2, Calm2, Cavin2, Ccl6, Ccna2, Ccni, Cdc25b, Cdc50a, Cdca4, Cdkn2c, Cdv3l1, Ceacam9, Cept1, Cfap20, Cfl1, Chchd3, Chmp5, Chordc1, Chst12,
Churc1, Cic, Cks2, Clta, Cltc, Cndp1, Cnot10, Cnppd1, Copb2, Cops2, Cox5a, Cox7b, Coxfa4l3, Cr1l, Cs, Csrp1, Ctbp1, Cxcl12, Cyp1a1, Ddx50, Dhx38, Dnmt1, Dohh, Dot1l, Dstn,
Dync1i2, Eef1g, Eif4e, Eif5b-ps1, Eri1, Etnk1, Ewsr1, Fam117a, Fam120a, Fbxw5, Fcmr, Fcnb, Fgf9, Fgl2, Fhl1, Gabarap, Gclc, Ggh, Glod5, Glul, Gmfg, Gpha2, Gpnmb, H2ax, H2az2,
Haus4, HIAT1, Hk1, Hmbs, Hmgb1, Hnrnpa1, Hnrnpk, Hnrnpm, Hopx, Hp, Hrg, Hspa5, Hspe1, Ifngr1, Igfbp5, Immt, Incenp, Inhbe, Inpp5b, Iqgap3, Irak1, Irf9, Jtb, Kcna2, Kdelr2,
Pnp, Krcc1, Lage3, Lcp1, Lcp2, Ldhal1, Lgals3, Lig4, Llph-ps1, LOC120102456, Ltap1, Lyz2, Macroh2a1, Mcm5, Med24, Memo1, Mier1, Mki67, Mmp14, Mrfap1, Muc17, Mxd4, Myh9, Ncapd2, Ncln,
Ndufa3, Ndufb7, Ndufv2, Nedd4l, Nfe2, Cbfb, Nlgn2, Nme2, Nnt, Notch2, Nptxr, Npy, Nup107, Ogt, Os9, P4hb, Pabir1, Pacc1, Paics, Pcbp1, Pck2, Pdia3, Pdlim1, Pecr, Pgk1,
Phf2, Pmpca, Polr2f, Pon2, Popdc2, Ppp1cb, Prg2, Prpf38a, Prr13, Psma5, Psmb4, Psmd2, Psme2, Ptcd3, Ptdss1, Ptpa, Ptpn11, Ptpn6, Qki, Rab27a, Rab5if, Rab6a, Rack1, Ran, Rb1,
Rbbp7, Rbis, Rbm10, Rbm25, Rbm3, Rbm39, Rbm8a, Rfc3, Rita1, Rnaset2, Rnf130, Rnpc3, Rpia, Rpl10, Rpl23, Rpl29, Rpl32, Rpl35a, Rpl6, Rps17, Rps5, Rps6, Rps7-ps20, Rps8, Rpsa,
Rrm1, Rrp7a, Rsad2, Sdcbp, Selenof, Sephs2, Septin5, Serbp1, Serf2, Sf3b3, Sfpq, Sft2d1, Sh3bgrl3, Slc30a9, Slc38a2, Slc7a12, Snrpb, Snrpel1, Snw1, Snx5, Son, Spop, Srgn, Ssx2ip, Stard7,
Stk10, Stmn1, Stt3b, Sub1, Syvn1, Tacc3, Tacr1, Tagln2, Tcp1, Tfam, Tfrc, Tgoln2, Tln1, Tln2, Tmed2, Tmed9, Tmem14c, Tmem183a, Tnfsf13, Top1, Topbp1, Trim5, Tsc22d4, Tuba1b, Txn1,
Uba2, Ube2j2, Uhrf2, Uqcrh, Urod, Usp14, Vdac3, Vps51, Vwf, Wdr1, Wdr13, Xpo1, Xpo7, Ybx1, Ybx3, Ywhah, Zc3h15-ps3, Zfand6, Zfp638, Zfx

Gene list: Cyclosporin A-70 mg/kg in Corn Oil-Rat-Bone marrow-0.25d
